# CPC006 WSUDLCL2 6H-BRD-K86574132-48.0

Organism: Homo sapiens
Source: Enrichr library LINCS L1000 Chem Pert
Set type: genes differentially expressed after treatment with a drug or compound
Resource: https://clue.io/

Up-regulated or higher (76):
H2BC8, CASKIN2, ZNRF4, ADARB1, C6orf62, NPHP4, ADH5, CDH3, NPHS1, NPAS2, ZRSR2, ZNF839, CLN3, PSG3, HEBP1, USP15, CRYGA, HLF, ARHGAP28, ARFGAP1, PDLIM4, QTGAL, C2CD5, MAGOHB, EPS8,
ZP2, ZNF84, PTK2B, DKFZP434A062, RACGAP1, LARP1, PMP22, ZNF93, ABI2, CRYGB, ZNHIT1, HLTF, CHAC1, ZNF329, CRB1, ABR, MAGI1, C5, KCNMA1, GRID2, AP2S1, CD81, COL11A1, TPI1, ACTL6B,
NMT1, DHX9, RAB11FIP2, GATA3, THRA, NUDT7, IGHMBP2, HNF4A, ZZEF1, JUN, ZYX, RNF34, H3C3, KDM4A, POLR1HASP, KRIT1, ZNF148, RRN3, DYNLT3, CBLL1, NT5C, FGA, ARPC2, PHKA1, IDUA,
INVS

Down-regulated or lower (42):
ARHGAP19, UBE3C, ATG3, IKBKB, HBB, ARHGAP33, BCR, CCHCR1, KIF5C, RECK, AIMP1, IKBKE, TANC2, CLINT1, CDADC1, ADSL, ADAMTS8, ACO2, ATAD2, BAD, DENND5B, CTRB2, TXNL4B, ATXN7L1, FERMT2,
CNIH1, ASMT, AGGF1, GNA14, MTCL1, PTGES, ASB9, C2CD2, ATXN2L, HYOU1, ABCC6, BLVRA, CLTB, GRK3, DRAM1, ATRX, FOXD2
